Organism: Homo sapiens
Source: Harmonizome dataset Carcinogenome Chemical Perturbation Carcinogenicity Signatures
Set type: small molecule perturbation
Association: gene-small molecule perturbation associations by differential expression of gene following small molecule perturbation
Measurement: gene expression by L1000 assay

Increased expression (32):
- E2F2 (E2F transcription factor 2)
- C2CD2 (C2 calcium dependent domain containing 2)
- MYLK (myosin light chain kinase)
- DYNLT3 (dynein light chain Tctex-type 3)
- KCNK1 (potassium two pore domain channel subfamily K member 1)
- RPP38 (ribonuclease P/MRP subunit p38)
- RELB (RELB proto-oncogene, NF-kB subunit)
- CCL2 (C-C motif chemokine ligand 2)
- CCNA1 (cyclin A1)
- TBPL1 (TATA-box binding protein like 1)
- PLSCR3 (phospholipid scramblase 3)
- FZD7 (frizzled class receptor 7)
- CLPX (caseinolytic mitochondrial matrix peptidase chaperone subunit X)
- HEBP1 (heme binding protein 1)
- RAB4A (RAB4A, member RAS oncogene family)
- CD40 (CD40 molecule)
- SLC25A14 (solute carrier family 25 member 14)
- CASP10 (caspase 10)
- CEMIP2 (cell migration inducing hyaluronidase 2)
- EPHA3 (EPH receptor A3)
- RXYLT1 (ribitol xylosyltransferase 1)
- PRR15L (proline rich 15 like)
- ADH5 (alcohol dehydrogenase 5 (class III), chi polypeptide)
- CYP2C9 (cytochrome P450 family 2 subfamily C member 9)
- ISL1 (ISL LIM homeobox 1)
- DIPK1A (divergent protein kinase domain 1A)
- TSPAN31 (tetraspanin 31)
- F13B (coagulation factor XIII B chain)
- TOM1L1 (target of myb1 like 1 membrane trafficking protein)
- AMFR (autocrine motility factor receptor)
- ARID4B (AT-rich interaction domain 4B)
- ZNF140 (zinc finger protein 140)

Decreased expression (26):
- PCNA (proliferating cell nuclear antigen)
- NT5DC2 (5'-nucleotidase domain containing 2)
- CDC20 (cell division cycle 20)
- ARID5B (AT-rich interaction domain 5B)
- HSD17B11 (hydroxysteroid 17-beta dehydrogenase 11)
- LDHD (lactate dehydrogenase D)
- SLC7A5 (solute carrier family 7 member 5)
- ADI1 (acireductone dioxygenase 1)
- ST6GALNAC2 (ST6 N-acetylgalactosaminide alpha-2,6-sialyltransferase 2)
- PKIG (cAMP-dependent protein kinase inhibitor gamma)
- NRIP1 (nuclear receptor interacting protein 1)
- GNAS (GNAS complex locus)
- CSK (C-terminal Src kinase)
- CCNB2 (cyclin B2)
- MAPK13 (mitogen-activated protein kinase 13)
- OXA1L (OXA1L mitochondrial inner membrane insertase)
- ERBB2 (erb-b2 receptor tyrosine kinase 2)
- STX4 (syntaxin 4)
- NCK2 (NCK adaptor protein 2)
- PPOX (protoporphyrinogen oxidase)
- CHGB (chromogranin B)
- TFRC (transferrin receptor)
- FIS1 (fission, mitochondrial 1)
- IFRD1 (interferon related developmental regulator 1)
- EIF5 (eukaryotic translation initiation factor 5)
- PRPF4 (pre-mRNA splicing tri-snRNP complex factor PRPF4)

Set: CRCGN009_HEPG2_24H:E10
o,o-diethyl o-(4-nitrophenyl) thiophosphate 2.65 um perturbation at 24 h in HEPG2 (Carcinogenome)
